KCNE1
Homo sapiens, Harmonizome dataset LINCS L1000 CMAP CRISPR Knockout Consensus Signatures

potassium channel, voltage gated subfamily E regulatory beta subunit 1. The product of this gene belongs to the potassium channel KCNE family. Potassium ion channels are essential to many cellular functions and show a high degree of diversity, varying in their electrophysiologic and pharmacologic properties. This gene encodes a transmembrane protein known to associate with the product of the KVLQT1 gene to form the delayed rectifier potassium channel. Mutation in this gene are associated with both Jervell and Lange-Nielsen and Romano-Ward forms of long-QT syndrome. Alternatively spliced transcript variants encoding the same protein have been identified. [provided by RefSeq, Jul 2008] (NCBI Entrez Gene Database, 3753)

Link: https://ncbi.nlm.nih.gov/gene/3753
Set type: gene perturbation
Association: gene-gene associations by differential expression of gene A following perturbation of gene B
Measurement: gene expression by L1000 assay

Increased expression (250):
RPS4Y1, EIF1AY, KDM5D, RPA3, MEF2C, NFKBIE, PRR7, ID1, HPGD, CD52, CHP1, TLCD3A, DDX3Y, ADORA2B, TXNDC9, POLE2, PLEKHF2, STEAP1, CPVL, ENC1, CDCA4, ZNF589, GEMIN2, TMEM38B, NPR3,
ACAT2, PAK1IP1, ITGAE, COMMD8, CD48, OLFM1, COPS4, FAM234B, COMMD10, TBX2, CCNA2, DLGAP5, CTSK, TMEM126B, TBC1D9, NPY1R, CCK, ATP5F1C, SKIC8, COX16, DNASE1L3, CKS2, TFPI, LYPLA1, CCNB1IP1,
NRGN, RGS10, TMEM14B, SPINK2, THAP12, PSMD10, LIPT1, PAK1, NPM1, CLEC7A, CTSH, YME1L1, USP9Y, DMAC2L, LTA4H, MAPT, ANGPT1, NUDT11, CCDC85B, CGRRF1, EAPP, MS4A1, FABP7, CETN2, TSPAN6,
BCL11A, MAT2B, ADGRF5, SHROOM2, PDK3, ITGB3BP, ARPC5, RAB20, RCN2, SLC25A46, NQO2, NVL, TAF9B, METTL18, ENPP1, NUDT21, SPA17, GTPBP8, PNO1, MIOS, ATG5, HACD1, CCNE2, PRIM1, FUCA1,
CA9, ZNHIT3, SATB2, ALPL, PSMA3, ID3, FERMT1, GSAP, CDKN3, COQ2, RIOX2, ZBTB18, RSL24D1, MDFIC, E2F5, H1-2, SEPHS1, ALG5, PRPF4, CXCL9, HSPA14, LGALS13, HMGN4, PTTG1, GNG10,
DBF4, EVI2A, ESD, SDHAF3, ACP5, NREP, NDUFB6, ADGRG2, PLS3, ADK, RXRA, ANKRD49, NELL1, CCL18, CDH1, NCAPD3, SLC27A2, CEP15, HPRT1, TMSB15A, ANXA10, ASB13, PLPBP, SELENOP, HMGB1,
IL7, TMX1, PTER, TTTY15, JAG1, PLS1, ANOS1, OXSM, MAP2K6, ZNF124, ALDH3A2, FGFR3, GUCY1B1, PEX2, PAICS, LSM6, POSTN, PSMA4, TRDMT1, COL4A3, SLC3A1, SET, NXT1, ZNF184, DCXR,
IPO5, IMPA2, NDUFB5, TIPRL, CD200, POLE3, DCK, GUCY1A1, C11orf71, MRPL44, SLC15A2, PPA2, CNOT8, OPN3, KRCC1, PDSS1, PPID, EEF1E1, ACOT13, NANOG, FASTKD3, MIS12, FAM216A, HNMT, PTPRO,
IFT57, CLEC4A, HILPDA, GSTO1, NUP37, GSTM3, NR1D2, SLC35A5, SFTPD, EXOC5, SMAD5, ASNSD1, NIT2, RAD23B, BCAS3, RIDA, KLHL23, PLN, MRS2, CUX2, CYB5R4, IGSF6, RMI1, MCUR1, ARMCX5,
RBM3, SRP72, LGALS2, TDP2, CD1C, TRAPPC4, MARCKSL1, RMND1, NUP54, SDHD, MRPL39, NFE2L2, ENSA, SUB1, NOL11, AP1S2, SLC14A1, RXYLT1, IFT52, TMPO, SCGB1A1, RLIG1, STMN1, CD300A, POU5F1B

Decreased expression (250):
XIC MX1 IFI27 SFRP1 IFI6 AZGP1 HSPA1A C3 LGALS3BP LCN2 APOD ISG15 COL15A1 SPOCK1 IRS2 MGLL IFI44L ABLIM1 RB1 ADI1 CFB DLK1 TFF3 CRYAB PEG10
AMDHD2 MT1X IFIT1 MMP3 KLK11 SERPINB2 MFAP5 PRAME NIBAN1 SCGB2A2 TIMP1 ISG20 IGFBP5 TCN1 OXTR OAS3 CXCL8 MDK TLE4 CEBPB INHBA KRT14 MSLN NRCAM ANO1
GAREM1 BTG1 VGLL4 ADAMTS5 IGF2R IL6 CNTN1 TAC1 CLU MACF1 GRIA2 ALDH1A3 EIF5A PDZD2 KANK1 CTSA TRIM29 PDZRN3 QPRT UCP2 IRF7 ROBO1 ASS1 OSR2 IFIT3
KRT7 SCG5 MTUS1 CYBA LAMP1 MX2 COL14A1 ITGB4 PXDN PENK KLK5 CD55 GRN DKK3 GREM1 TIPARP PFKFB3 ATF3 COL16A1 CDKN1A CD81 TFF1 TGFBR3 HERC6 C1S
HSPA2 SYNM AGT TNFRSF10B ADAMTS1 VWF HMOX1 PPFIA1 MEG3 NCAM1 KLK10 OPTN CRISP3 UBR4 PARP12 ABCA8 IRF9 TMCC1 NDUFV1 AKAP12 MT1M FOSL2 ISLR FOXO1 ARID4B
ACKR3 PDLIM4 GSTP1 FADS3 MCAM HLA-DRB1 POLDIP2 CXCL5 RBMS1 DSP ACADVL CXCL1 GRAMD2B ITGA5 SAMD9 SGCE SMC1A SPRED2 ADM GOLGA8H IFITM1 HSPB1 FBLN2 DNAJC6 OAS2
TNXB IGFBP2 BAG3 DYNC1H1 LGALS1 INPP4B ATP9A GARS1 ZIC1 SPON2 UBA1 NKG7 USP11 IGFBP6 PLOD3 IER3 COL4A1 IFIH1 SMAD3 PBXIP1 ASAP2 IFITM3 MAF P4HA2 PLK2
EPB41L3 TPD52L1 DEPTOR MATN2 HEPH HBEGF HOXC6 PSAP IFI44 KLF6 ZHX2 USP18 OSBPL2 GBA1LP APOA1 STC1 RSAD2 MVP DNAJB2 PILRB ACTN1 TNFAIP3 NDRG4 WNT5A REG3A
H1-0 FMOD RCAN1 STX16 PTHLH GBP1 GOLGA8A B4GALT5 ARID4A FBLN5 F3 RRBP1 LAMA2 ABHD4 ANKLE2 KCNH2 LIMK2 POR DST TPP1 COL4A2 SQSTM1 JUNB MINK1 DDX42
SERPING1 CDH2 TENT5A CRISPLD2 AKAP8L PDZK1IP1 LTBP2 IFI35 GAB2 FOXJ3 SOBP CLCN7 RELB GADD45A CXCL12 INPPL1 CUX1 PRKCA LSM5 GRB7 PDXDC1 ABAT TFPI2 WDTC1 TUBA4A
